# CPC012 ASC 24H-BRD-K01614657-10.0

Organism: Homo sapiens
Source: Enrichr library LINCS L1000 Chem Pert
Set type: genes differentially expressed after treatment with a drug or compound
Resource: https://clue.io/

Up-regulated or higher (16):
- ADD3 (adducin 3)
- ALMS1 (ALMS1 centrosome and basal body associated protein)
- CEP85 (centrosomal protein 85)
- CLIP1 (CAP-Gly domain containing linker protein 1)
- COMMD4 (COMM domain containing 4)
- CYP2W1 (cytochrome P450 family 2 subfamily W member 1)
- DECR2 (2,4-dienoyl-CoA reductase 2)
- EDA2R (ectodysplasin A2 receptor)
- GCAT (glycine C-acetyltransferase)
- IGF1R (insulin like growth factor 1 receptor)
- ITGA2B (integrin subunit alpha 2b)
- ITGA8 (integrin subunit alpha 8)
- LPAR2 (lysophosphatidic acid receptor 2)
- NPRL3 (NPR3 like, GATOR1 complex subunit)
- PKP3 (plakophilin 3)
- SOX11 (SRY-box transcription factor 11)

Down-regulated or lower (26):
ACOX1, ADAMTS7, ANKRA2, AP3D1, APOOL, AQP1, ARAP2, ARIH1, CCL19, CHD3, DHRS7, DHRS7B, DSP, ELK4, EPS8L1, GHR, LHFPL6, MYL9, NRIP1, STAT5B, STUM, ZNF783, ZNF79, ZNHIT2, ZNHIT6,
ZSCAN5A
